Organism: Homo sapiens
Source: Harmonizome dataset CMAP Signatures of Differentially Expressed Genes for Small Molecules
Set type: small molecule perturbation
Association: gene-small molecule associations by differential expression of gene following small molecule perturbation
Measurement: gene expression by microarray

Increased expression (100):
- A1CF (APOBEC1 complementation factor)
- ADTRP (androgen dependent TFPI regulating protein)
- AIPL1 (AIP like 1 HSP90 co-chaperone)
- ALDH1L1 (aldehyde dehydrogenase 1 family member L1)
- ANGEL2 (angel homolog 2)
- ARHGAP35 (Rho GTPase activating protein 35)
- ARTN (artemin)
- ATP9B (ATPase phospholipid transporting 9B)
- AURKA (aurora kinase A)
- BMP8B (bone morphogenetic protein 8b)
- C1QTNF3 (C1q and TNF related 3)
- CACYBP (calcyclin binding protein)
- CAMK1G (calcium/calmodulin dependent protein kinase IG)
- CCDC40 (coiled-coil domain 40 molecular ruler complex subunit)
- CCL27 (C-C motif chemokine ligand 27)
- CD22 (CD22 molecule)
- CLBA1 (clathrin binding box of aftiphilin containing 1)
- COL10A1 (collagen type X alpha 1 chain)
- CYP21A2 (cytochrome P450 family 21 subfamily A member 2)
- CYP2D6 (cytochrome P450 family 2 subfamily D member 6 (gene/pseudogene))
- DGKE (diacylglycerol kinase epsilon)
- DNAJC3 (DnaJ heat shock protein family (Hsp40) member C3)
- DYNC1LI2 (dynein cytoplasmic 1 light intermediate chain 2)
- EDIL3 (EGF like and discoidin domains 3)
- EGR4 (early growth response 4)
- ELOVL5 (ELOVL fatty acid elongase 5)
- ENPP1 (ectonucleotide pyrophosphatase/phosphodiesterase 1)
- ETV6 (ETS variant transcription factor 6)
- EYA4 (EYA transcriptional coactivator and phosphatase 4)
- FAM234B (family with sequence similarity 234 member B)
- FGFR1 (fibroblast growth factor receptor 1)
- FOXG1 (forkhead box G1)
- GABBR1 (gamma-aminobutyric acid type B receptor subunit 1)
- GGA3 (golgi associated, gamma adaptin ear containing, ARF binding protein 3)
- GK2 (glycerol kinase 2)
- GLP1R (glucagon like peptide 1 receptor)
- GNA15 (G protein subunit alpha 15)
- GRIA3 (glutamate ionotropic receptor AMPA type subunit 3)
- H4C4 (H4 clustered histone 4)
- HEXA (hexosaminidase subunit alpha)
- HIPK3 (homeodomain interacting protein kinase 3)
- IFT70A (intraflagellar transport 70A)
- IL9R (interleukin 9 receptor)
- KCND3 (potassium voltage-gated channel subfamily D member 3)
- KCNH1 (potassium voltage-gated channel subfamily H member 1)
- KRAS (KRas proto-oncogene, GTPase)
- LGALS8 (galectin 8)
- LIPG (lipase G, endothelial type)
- LOXL3 (lysyl oxidase like 3)
- LRRN3 (leucine rich repeat neuronal 3)
- MAGEA5P (MAGE family member A5, pseudogene)
- MINDY1 (MINDY lysine 48 deubiquitinase 1)
- MMP10 (matrix metallopeptidase 10)
- MNMIP1 (manchette microtubule inner protein 1)
- MOGAT2 (monoacylglycerol O-acyltransferase 2)
- MVD (mevalonate diphosphate decarboxylase)
- NCAM1 (neural cell adhesion molecule 1)
- NME5 (NME/NM23 family member 5)
- NPY5R (neuropeptide Y receptor Y5)
- OAS1 (2'-5'-oligoadenylate synthetase 1)
- OR1G1 (olfactory receptor family 1 subfamily G member 1)
- PAPPA2 (pappalysin 2)
- PCSK6 (proprotein convertase subtilisin/kexin type 6)
- PDK3 (pyruvate dehydrogenase kinase 3)
- PDPR (pyruvate dehydrogenase phosphatase regulatory subunit)
- PER2 (period circadian regulator 2)
- PODXL2 (podocalyxin like 2)
- PON1 (paraoxonase 1)
- PPIAL4A (peptidylprolyl isomerase A like 4A)
- PQBP1 (polyglutamine binding protein 1)
- PRKG1 (protein kinase cGMP-dependent 1)
- PVR (PVR cell adhesion molecule)
- PVT1 (Pvt1 oncogene)
- RB1 (RB transcriptional corepressor 1)
- RHAG (Rh associated glycoprotein)
- RPS3A (ribosomal protein S3A)
- SAMD4A (sterile alpha motif domain containing 4A)
- SERPINB3 (serpin family B member 3)
- SLC25A21 (solute carrier family 25 member 21)
- SNCA (synuclein alpha)
- SP110 (SP110 nuclear body protein)
- SRSF7 (serine and arginine rich splicing factor 7)
- SYN3 (synapsin III)
- TBX1 (T-box transcription factor 1)
- TK2 (thymidine kinase 2)
- TNS1 (tensin 1)
- TRIM10 (tripartite motif containing 10)
- TSPAN9 (tetraspanin 9)
- TTLL3 (tubulin tyrosine ligase like 3)
- TUBA3C (tubulin alpha 3c)
- UTP14A (UTP14A small subunit processome component)
- VDAC3 (voltage dependent anion channel 3)
- VGLL3 (vestigial like family member 3)
- VNN2 (vanin 2)
- WFDC2 (WAP four-disulfide core domain 2)
- XIST (X inactive specific transcript)
- ZFP30 (ZFP30 zinc finger protein)
- ZMAT4 (zinc finger matrin-type 4)
- ZNF117 (zinc finger protein 117)
- ZNF280B (zinc finger protein 280B)

Decreased expression (97):
- ABCA3 (ATP binding cassette subfamily A member 3)
- ABHD18 (abhydrolase domain containing 18)
- ADAM2 (ADAM metallopeptidase domain 2)
- APOC4 (apolipoprotein C4)
- ARHGEF26 (Rho guanine nucleotide exchange factor 26)
- ARMCX4 (armadillo repeat containing X-linked 4)
- ATP7B (ATPase copper transporting beta)
- B4GALNT1 (beta-1,4-N-acetyl-galactosaminyltransferase 1)
- BAHCC1 (BAH domain and coiled-coil containing 1)
- BMP15 (bone morphogenetic protein 15)
- C1orf159 (chromosome 1 open reading frame 159)
- CARD8 (caspase recruitment domain family member 8)
- CASS4 (Cas scaffold protein family member 4)
- CD3D (CD3 delta subunit of T-cell receptor complex)
- CD70 (CD70 molecule)
- CDIP1 (cell death inducing p53 target 1)
- CLDN1 (claudin 1)
- CLEC16A (C-type lectin domain containing 16A)
- CPPED1 (calcineurin like phosphoesterase domain containing 1)
- CTC1 (CST telomere replication complex component 1)
- CYP7B1 (cytochrome P450 family 7 subfamily B member 1)
- DBF4B (DBF4B-CDC7 kinase regulatory subunit)
- DCSTAMP (dendrocyte expressed seven transmembrane protein)
- DNAAF11 (dynein axonemal assembly factor 11)
- DTX2 (deltex E3 ubiquitin ligase 2)
- EFNA3 (ephrin A3)
- EPN3 (epsin 3)
- EPPK1 (epiplakin 1)
- FBXL7 (F-box and leucine rich repeat protein 7)
- FRS3 (fibroblast growth factor receptor substrate 3)
- FURIN (furin, paired basic amino acid cleaving enzyme)
- GALNT14 (polypeptide N-acetylgalactosaminyltransferase 14)
- GMIP (GEM interacting protein)
- GREB1L (GREB1 like retinoic acid receptor coactivator)
- GRM4 (glutamate metabotropic receptor 4)
- GTF2A1 (general transcription factor IIA subunit 1)
- HDAC11 (histone deacetylase 11)
- HDAC7 (histone deacetylase 7)
- HERC3 (HECT and RLD domain containing E3 ubiquitin protein ligase 3)
- HSPA1L (heat shock protein family A (Hsp70) member 1 like)
- HSPB6 (heat shock protein family B (small) member 6)
- IBA57 (iron-sulfur cluster assembly factor IBA57)
- IFT140 (intraflagellar transport 140)
- IL11RA (interleukin 11 receptor subunit alpha)
- ITGB7 (integrin subunit beta 7)
- KCNN1 (potassium calcium-activated channel subfamily N member 1)
- KDM8 (lysine demethylase 8 (putative))
- KRT15 (keratin 15)
- LHPP (phospholysine phosphohistidine inorganic pyrophosphate phosphatase)
- LINC00597 (long independently transcribed non-coding RNA 597)
- LPAR4 (lysophosphatidic acid receptor 4)
- LRRC20 (leucine rich repeat containing 20)
- LRRC61 (leucine rich repeat containing 61)
- LRRK1 (leucine rich repeat kinase 1)
- LY6D (lymphocyte antigen 6 family member D)
- MACF1 (microtubule actin crosslinking factor 1)
- MAP3K7CL (MAP3K7 C-terminal like)
- MICAL3 (microtubule associated monooxygenase, calponin and LIM domain containing 3)
- MLYCD (malonyl-CoA decarboxylase)
- MUC3B (mucin 3B, cell surface associated)
- MXRA8 (matrix remodeling associated 8)
- NFKBIL1 (NFKB inhibitor like 1)
- NPFFR1 (neuropeptide FF receptor 1)
- NTSR1 (neurotensin receptor 1)
- OR7E156P (olfactory receptor family 7 subfamily E member 156 pseudogene)
- OVGP1 (oviductal glycoprotein 1)
- PALMD (palmdelphin)
- PAQR4 (progestin and adipoQ receptor family member 4)
- PARP3 (poly(ADP-ribose) polymerase family member 3)
- PLCG2 (phospholipase C gamma 2)
- PLEKHO2 (pleckstrin homology domain containing O2)
- POLL (DNA polymerase lambda)
- POM121 (POM121 transmembrane nucleoporin)
- PTK6 (protein tyrosine kinase 6)
- RAPGEFL1 (Rap guanine nucleotide exchange factor like 1)
- RIN1 (Ras and Rab interactor 1)
- RNPEPL1 (arginyl aminopeptidase like 1)
- SARS2 (seryl-tRNA synthetase 2, mitochondrial)
- SEMA4D (semaphorin 4D)
- SETD6 (SET domain containing 6, protein lysine methyltransferase)
- SH3TC2 (SH3 domain and tetratricopeptide repeats 2)
- SLC16A2 (solute carrier family 16 member 2)
- SLC5A2 (solute carrier family 5 member 2)
- SNHG3 (small nucleolar RNA host gene 3)
- SPEG (striated muscle enriched protein kinase)
- TAB1 (TGF-beta activated kinase 1 (MAP3K7) binding protein 1)
- TBC1D22B (TBC1 domain family member 22B)
- TEDC2 (tubulin epsilon and delta complex 2)
- TIGD6 (tigger transposable element derived 6)
- TMEM212 (transmembrane protein 212)
- TNFRSF14 (TNF receptor superfamily member 14)
- TOM1 (target of myb1 membrane trafficking protein)
- XRCC1 (X-ray repair cross complementing 1)
- ZNF358 (zinc finger protein 358)
- ZNF408 (zinc finger protein 408)
- ZNF667 (zinc finger protein 667)
- ZNF862 (zinc finger protein 862)

Gene list: carbachol-6742
